# CPD002 MCF7 6H-bacampicillin hydrochloride-10.0

Organism: Homo sapiens
Source: Enrichr library LINCS L1000 Chem Pert
Set type: genes differentially expressed after treatment with a drug or compound
Resource: https://clue.io/

Up-regulated or higher (34):
AAGAB, ADAMTS8, ADCK2, ASGR2, ASPN, ATP2B1, B4GALNT1, BAHCC1, BECN1, BMP15, CCDC25, CCDC81, CCKAR, CHI3L1, CPNE6, CRCT1, CYP2C9, DR1, G3BP1, GNAT1, GP9, GPD2, HMOX1, HUNK, IFI44L,
IMPDH1, MAMLD1, NOX4, NPAS1, NRG1, PPP2R5C, RGS9, TCOF1, ZWINT

Down-regulated or lower (46):
- ABHD2 (abhydrolase domain containing 2, acylglycerol lipase)
- ADRA1A (adrenoceptor alpha 1A)
- AHCYL2 (adenosylhomocysteinase like 2)
- AKAP13 (A-kinase anchoring protein 13)
- AMZ2 (archaelysin family metallopeptidase 2)
- ATP2A3 (ATPase sarcoplasmic/endoplasmic reticulum Ca2+ transporting 3)
- ATP2B2 (ATPase plasma membrane Ca2+ transporting 2)
- BCAT1 (branched chain amino acid transaminase 1)
- CCND3 (cyclin D3)
- CDC42 (cell division cycle 42)
- CDHR1 (cadherin related family member 1)
- DLEC1 (DLEC1 cilia and flagella associated protein)
- DNAJC9 (DnaJ heat shock protein family (Hsp40) member C9)
- GAR1 (GAR1 ribonucleoprotein)
- H2BC21 (H2B clustered histone 21)
- IL16 (interleukin 16)
- IL6ST (interleukin 6 cytokine family signal transducer)
- ITGA2B (integrin subunit alpha 2b)
- KCNK7 (potassium two pore domain channel subfamily K member 7)
- KPNA6 (karyopherin subunit alpha 6)
- LDLR (low density lipoprotein receptor)
- MAP3K12 (mitogen-activated protein kinase kinase kinase 12)
- MAPK13 (mitogen-activated protein kinase 13)
- NOS3 (nitric oxide synthase 3)
- NPEPL1 (aminopeptidase like 1)
- OR2W1 (olfactory receptor family 2 subfamily W member 1)
- PAK4 (p21 (RAC1) activated kinase 4)
- PGRMC1 (progesterone receptor membrane component 1)
- PIN1 (peptidylprolyl cis/trans isomerase, NIMA-interacting 1)
- PKLR (pyruvate kinase L/R)
- PLXNA1 (plexin A1)
- REEP4 (receptor accessory protein 4)
- RETREG2 (reticulophagy regulator family member 2)
- RGS5 (regulator of G protein signaling 5)
- RPA1 (replication protein A1)
- RPL18 (ribosomal protein L18)
- RREB1 (ras responsive element binding protein 1)
- SEC61A2 (SEC61 translocon subunit alpha 2)
- SLC3A2 (solute carrier family 3 member 2)
- SNTB2 (syntrophin beta 2)
- SOX11 (SRY-box transcription factor 11)
- ZNF839 (zinc finger protein 839)
- ZNF93 (zinc finger protein 93)
- ZPBP (zona pellucida binding protein)
- ZSCAN12 (zinc finger and SCAN domain containing 12)
- ZYX (zyxin)
